decamethonium bromide-4094
Homo sapiens, Harmonizome dataset CMAP Signatures of Differentially Expressed Genes for Small Molecules

Set type: small molecule perturbation
Association: gene-small molecule associations by differential expression of gene following small molecule perturbation
Measurement: gene expression by microarray

Increased expression (99):
- RBMS3 (RNA binding motif single stranded interacting protein 3)
- TRIM29 (tripartite motif containing 29)
- ZNF155 (zinc finger protein 155)
- FGF5 (fibroblast growth factor 5)
- AVPR2 (arginine vasopressin receptor 2)
- KANK3 (KN motif and ankyrin repeat domains 3)
- SLC35C1 (solute carrier family 35 member C1)
- TNFRSF9 (TNF receptor superfamily member 9)
- HTR4 (5-hydroxytryptamine receptor 4)
- TBX2 (T-box transcription factor 2)
- AIF1 (allograft inflammatory factor 1)
- PDE4C (phosphodiesterase 4C)
- HSD3B2 (hydroxy-delta-5-steroid dehydrogenase, 3 beta- and steroid delta-isomerase 2)
- SERPINA1 (serpin family A member 1)
- FLT4 (fms related receptor tyrosine kinase 4)
- ELOVL5 (ELOVL fatty acid elongase 5)
- GNAT2 (G protein subunit alpha transducin 2)
- DSCC1 (DNA replication and sister chromatid cohesion 1)
- EPAS1 (endothelial PAS domain protein 1)
- CXCR2 (C-X-C motif chemokine receptor 2)
- APP (amyloid beta precursor protein)
- PCDH11Y (protocadherin 11 Y-linked)
- ERC2-IT1 (ERC2 intronic transcript 1)
- C8A (complement C8 alpha chain)
- MRTFA (myocardin related transcription factor A)
- GPX5 (glutathione peroxidase 5)
- B4GALT1 (beta-1,4-galactosyltransferase 1)
- LINC00574 (long independently transcribed non-coding RNA 574)
- TMPRSS6 (transmembrane serine protease 6)
- DPT (dermatopontin)
- PICALM (phosphatidylinositol binding clathrin assembly protein)
- CUBN (cubilin)
- TRIM3 (tripartite motif containing 3)
- MYL11 (myosin light chain 11)
- LILRB1 (leukocyte immunoglobulin like receptor B1)
- CYP2W1 (cytochrome P450 family 2 subfamily W member 1)
- FUT6 (fucosyltransferase 6)
- MOBP (myelin associated oligodendrocyte basic protein)
- DCAF11 (DDB1 and CUL4 associated factor 11)
- KLK2 (kallikrein related peptidase 2)
- SCN10A (sodium voltage-gated channel alpha subunit 10)
- EXOSC1 (exosome component 1)
- HAPLN1 (hyaluronan and proteoglycan link protein 1)
- SLC6A6 (solute carrier family 6 member 6)
- COMMD4 (COMM domain containing 4)
- MTHFR (methylenetetrahydrofolate reductase)
- LGSN (lengsin, lens protein with glutamine synthetase domain)
- PHKG1 (phosphorylase kinase catalytic subunit gamma 1)
- PRB3 (proline rich protein BstNI subfamily 3)
- TXK (TXK tyrosine kinase)
- NDUFAF5 (NADH:ubiquinone oxidoreductase complex assembly factor 5)
- GOLGA8A (golgin A8 family member A)
- ARSA (arylsulfatase A)
- TP63 (tumor protein p63)
- CYTH1 (cytohesin 1)
- CLCN4 (Cl-/H+ antiporter 4)
- BST1 (bone marrow stromal cell antigen 1)
- ALDH6A1 (aldehyde dehydrogenase 6 family member A1)
- CORO1A (coronin 1A)
- SKP2 (S-phase kinase associated protein 2)
- SNED1 (sushi, nidogen and EGF like domains 1)
- MTMR3 (myotubularin related protein 3)
- GAS7 (growth arrest specific 7)
- BMP8A (bone morphogenetic protein 8a)
- RAPGEF4 (Rap guanine nucleotide exchange factor 4)
- SLC7A8 (solute carrier family 7 member 8)
- KCNN1 (potassium calcium-activated channel subfamily N member 1)
- SOX2 (SRY-box transcription factor 2)
- MBD2 (methyl-CpG binding domain protein 2)
- JAG1 (jagged canonical Notch ligand 1)
- PDLIM3 (PDZ and LIM domain 3)
- FLJ11292
- ADAM19 (ADAM metallopeptidase domain 19)
- CEACAM5 (CEA cell adhesion molecule 5)
- CRTC1 (CREB regulated transcription coactivator 1)
- SLC2A1 (solute carrier family 2 member 1)
- SGSM2 (small G protein signaling modulator 2)
- GPD2 (glycerol-3-phosphate dehydrogenase 2)
- TARP (TCR gamma alternate reading frame protein)
- KCND3 (potassium voltage-gated channel subfamily D member 3)
- MARK2 (microtubule affinity regulating kinase 2)
- FCAR (Fc alpha receptor)
- HOXA7 (homeobox A7)
- OLFM1 (olfactomedin 1)
- RALGPS1 (Ral GEF with PH domain and SH3 binding motif 1)
- MTCL2 (microtubule crosslinking factor 2)
- RMND5A (required for meiotic nuclear division 5 homolog A)
- AGTR2 (angiotensin II receptor type 2)
- ATP6V1G2 (ATPase H+ transporting V1 subunit G2)
- NPHS2 (NPHS2 stomatin family member, podocin)
- CAMK2B (calcium/calmodulin dependent protein kinase II beta)
- BCL2L11 (BCL2 like 11)
- HROB (homologous recombination factor with OB-fold)
- PLCH1 (phospholipase C eta 1)
- LTBP4 (latent transforming growth factor beta binding protein 4)
- ELOA2 (elongin A2)
- HOXD13 (homeobox D13)
- RUNDC3A (RUN domain containing 3A)
- PAX2 (paired box 2)

Decreased expression (97):
ST6GALNAC2, THSD4, CSRNP3, SMPD2, PPP3R1, CLIC3, FLJ21369, OCEL1, TCEAL2, CAMKMT, LRRK1, THRB, H2AJ, AGMAT, ST3GAL5, GUSBP3, NPVF, MYLIP, AMT, RNF125, ZNF574, SLC34A2, CXCL2, ANP32A-IT1, LMO2,
OPA3, GABBR1, RUSC2, FBXO31, IFI6, SLN, QSER1, NAALAD2, ZNF528, HOXA4, PREX2, MUC3A, CHRNB1, UAP1L1, DLK2, KLF3, CLDN1, GRTP1, CLCA1, CYB5R2, KRT31, SPEG, MACF1, RETREG1, NOD1,
KIFC1, SLC12A9, NGF, ZNF428, TM6SF1, ACTR8, GRWD1, TRPM4, GEMIN8, IBA57, SCML2, SH2D2A, VWA1, CD82, SREBF2, TNFSF15, ZNF76, PBOV1, JAM3, TNFSF12, PMCH, GRAMD1B, DDX31, BAX, WDR62,
ZBTB6, ZC3H12A, CHRNA9, KYAT1, HIRA, NT5DC3, CNTNAP3B, HDAC7, BICC1, ARL14, TMEM212, PRPH, HOXC4, COX6A2, MTSS2, HNRNPA3P1, OR7E47P, MAPK12, CRMP1, CLCN5, KANSL1L, TBC1D8B
